Set: GHSR
Species: Homo sapiens
Database: Harmonizome dataset LINCS L1000 CMAP CRISPR Knockout Consensus Signatures
Description: growth hormone secretagogue receptor. This gene encodes a member of the G-protein coupled receptor family. The encoded protein may play a role in energy homeostasis and regulation of body weight. Two identified transcript variants are expressed in several tissues and are evolutionary conserved in fish and swine. One transcript, 1a, excises an intron and encodes the functional protein; this protein is the receptor for the Ghrelin ligand and defines a neuroendocrine pathway for growth hormone release. The second transcript (1b) retains the intron and does not function as a receptor for Ghrelin; however, it may function to attenuate activity of isoform 1a. Mutations in this gene are associated with autosomal idiopathic short stature.[provided by RefSeq, Apr 2010] (NCBI Entrez Gene Database, 2693)
Link: https://ncbi.nlm.nih.gov/gene/2693
Set type: gene perturbation
Association: gene-gene associations by differential expression of gene A following perturbation of gene B
Measurement: gene expression by L1000 assay

Increased expression (250):
IFI27 CCND1 CXCL14 MX1 CA2 LCP1 SPRED2 FABP4 ISG15 AQP3 IFI6 DNAJA3 RGCC KRT14 TNFRSF10B LGALS3BP MYO1B SERPINB5 XIC ANO1 TSPAN3 IFIT1 LSM5 RGS5 GNAS
TUBB2B OAS3 HSPA1A BPIFA1 MSLN KLK10 ACKR3 ADO EGR2 RET NPIPB3 SLPI S100A2 NOLC1 HAL EIF2S3 SPRY4 IFI44L APOLD1 TENT5A MXRA5 GUSBP3 ADGRG2 CEACAM5 CRABP2
MPDZ LAMP5 TIMP3 KRT17 HEY1 MSX1 RAPGEF5 CD93 BST2 MX2 LRRFIP1 TMEM45A SLC20A1 ZNF160 KRT5 CPE CALCA GTF2H2B PKD1P1 ZNF281 TWIST1 CSNK1A1 RBM39 SCG5 CNPY3
GAB2 CPT1A PIEZO2 RUNX1 FBXW12 UCP2 KRT1 ETS2 PRDX2 HSPA9 HSP90AA1 DNAJA1 DDX21 CPS1 ZNF395 BCAR3 HSPB8 PODXL SLC12A2 CXCL2 SYNM FBXW7 FBXL12 MATN2 ZFHX4
G0S2 SLC39A6 PNN HAUS2 FGG IGF1 NRN1 IRS1 RREB1 ANKRD11 ELOC CALML5 EBNA1BP2 FGB SLC75A1 CP PDZD2 CALML3 SELE PLXDC1 EPHA2 KLF6 SCUBE2 TXNL4A DEFB1
PTPRE OLFML2A MCAM HEATR1 ADCY9 ZNF721 SYBU AOPEP FN1 NFATC2IP PPFIA1 TCF7 CHD4 OASL LAMP3 NPIPA1 OAS1 EEF1A2 WDR7 ALDH1A3 SLC43A3 LIF SFN KRT2 MTUS1
FRZB GNMT AKR1D1 SPRR1B IFI44 DDB2 LAMA2 PSMA7 MEN1 PNPLA3 IRF7 C9 RPS27L GABPB1 DOCK9 BCHE ZC3HAV1 FGL1 LORICRIN CYP1A1 RAPGEF2 ANGPT2 STK10 DUSP7 NHS
COL3A1 POPDC3 PIN4 FGFR1 NAV2 LY6D LARP1 HELLS IL6ST DUSP4 CYP2B6 LAMC2 FABP5 FADD KLC1 LMO2 TRAM2 CTTN IGF1R KLK7 STAT3 MUC5B ITSN1 SEPTIN2 MIR22HG
OXA1L DSG1 EIF5 SPRR1A ZNF318 LAMB3 SLC30A1 BCL3 SLC22A1 CRK SPRR2B CDH5 DSP AHNAK2 PPT2 LRP4 DDX3X MBD1 DMBT1 EGFL6 HMBOX1 CDH11 MUC4 ATP8B1 SPINK5
INHBB PGF IL1RN STIP1 EGR3 RBM5 TAOK1 IFIT3 RFTN1 RUNX3 ASAP1 RELB ATP2A2 ASS1 DDX27 TPD52 SMC1A MCL1 RTN2 TXLNA CLIC5 ZMAT3 MFSD12 NUCLEOLIN PRRC2C

Decreased expression (249):
LTF, CHIC2, CSGALNACT1, TMEM158, SSBP2, APOBEC3B, GALNT3, CD9, ALDH1A1, TPD52L1, SPINT2, PDGFRA, SCN3A, TPSAB1, ADAMDEC1, OLFM4, SFRP1, GALNT12, CYP1B1, ALOX5, VTCN1, CXCL9, NPC2, DEPTOR, APOBEC3G,
LXN, MGAM, MAP7, RNASE6, CRYM, LGALS2, MCUB, DAB2, MYB, GNA11, G6PD, ZBTB18, SPOCK1, DEPP1, S100A9, KRT19, TNFSF10, P3H2, PRKAR2B, AKAP7, CD38, MCTP1, TST, CHI3L1, BAMBI,
NRGN, HERPUD1, HDDC2, CAMK2N1, RGS10, TRIB2, CPA3, CD48, PDZK1IP1, SLC3A1, MDFIC, EPCAM, LYN, CSRP3, PLOD2, CRYL1, PIP5K1B, FGL2, GCA, NTS, FGFR3, DCXR, SLC6A8, XYLT1, SMURF2,
ABCC4, GMPR, PRKACB, SERPINE2, UCHL1, BCR, IL7R, CYBB, S100A12, LGMN, REG3A, PCP4, FXYD2, SLC15A2, SLC5A6, DNAJC15, LPAR6, PTGER4, KRT18, TIMM22, MAP3K5, KDM5D, CD86, ITGAE, TFEC,
CDC42EP3, CCL5, GLIPR1, CD2, FCN1, SLC7A7, MMP12, IDO1, GGT1, PMM1, MBOAT7, PRR5, GTPBP1, KCNJ16, HMGN4, EFHC2, CLDN8, IFT20, CENPU, GPNMB, CCNG2, VCAM1, BIN2, DHRS11, HPGDS,
IRF2, SIDT1, PCSK1N, SAMSN1, ADAM9, LTA4H, DCUN1D4, MS4A6A, AKT3, CTSZ, BTF3P11, MYLIP, IKBKE, SLC37A4, ACE2, NFE2L2, ICA1, DLK1, CD59, KRT20, CLU, ACSM3, AKR7A2, ATP8A1, PPP1R3C,
CETN2, BASP1, CRYBG1, SNCA, SLC4A4, FBXL5, GIMAP6, RIPOR2, ARFGAP3, LYL1, POLR1D, SAT1, EAF2, ECI2, CDS1, GTPBP8, EREG, NDP, CITED2, PLAAT4, NBL1, FCGR2B, TSPO, ORC5, PTPRD,
FCER1A, PALM, MRPS12, SLC14A1, TLR1, DAPK1, AKR1C3, MAPK10, PNKP, AKR7A3, PPP2R3C, TCEAL9, MPST, JCHAIN, KDELR3, MMP7, FHIT, IRF6, HEPH, FBXO3, SH3YL1, ACP3, NPY, TXNDC9, LMOD1,
SH3TC1, FAM117A, AMD1, SRC, PBXIP1, GZMA, PAGE4, GABRP, IFT27, HSPB1, CCNB2, MANSC1, SLC17A3, RASGRP1, EMP3, RNF19B, SNX10, CPM, COMMD8, TCEAL1, PLCL2, ATP10D, CAPG, MERTK, FLI1,
MS4A1, MGP, CLEC10A, GHR, BTK, ATP2B1, GSAP, RNASE1, COL1A2, HLA-DMB, DPM3, BNIP3, NOTCH2, GSTO1, HDAC9, MS4A4A, ORC4, CTSS, TLK2, PLBD1, TGM2, RPS4Y1, TAX1BP3, OGFOD3
